Organism: Homo sapiens
Source: Harmonizome dataset Tahoe Therapeutics Tahoe 100M Perturbation Atlas
Set type: drug perturbation
Association: gene-drug perturbation associations by differential expression of gene following drug perturbation
Measurement: gene expression by RNA-seq

Increased expression (100):
GAPDH, IGFBP3, MT2A, VEGFA, CD44, FN1, PLOD2, EXT1, ITGA2, ENO1, AHNAK, FTH1, WWTR1, ASPH, MYH9, RPS8, NDRG1, SERPINE1, EEF2, CALR, TGFBI, ZBTB38, NAV1, FAT1, STC1,
PLEC, ALCAM, CDH13, PRELID2, FNDC3B, ATXN1, DCBLD2, RUNX1, KCNMA1, EIF4G2, RPS19, EGFR, IL6, HIVEP2, IGFBP7, P4HB, ZSWIM6, DPYSL2, GBE1, SRRM2, HMGA2, HDAC9, ADAM12, LIMS1, HLA-A,
S100A9, FLNA, GLIS3, ANKRD12, ST3GAL1, RACK1, HLA-B, COL6A3, ECE1, ACTG1, EEF1A1, PDLIM5, RPLP2, RPL28, LOC112694756, BNIP3L, IMMP2L, NT5E, FER, ATP2B4, RPS15, FBXL13, SPOCK1, SLC6A6, MAP4K4,
RPL36, ANGPTL4, NKAIN3, FBXL7, RPN1, HSPA8, GFPT2, INHBA, ZBTB20, EFNA5, BRD2, JAG1, SLC4A7, MICAL2, PDE4D, NFE2L1, OSMR, RPL7, SVIL, SETBP1, RPL5, VCL, FAM107B, KIAA1217, RPS3

Decreased expression (100):
- TIMP3 (TIMP metallopeptidase inhibitor 3)
- VIM (vimentin)
- COL1A2 (collagen type I alpha 2 chain)
- COL1A1 (collagen type I alpha 1 chain)
- CADM1 (cell adhesion molecule 1)
- SPARC (secreted protein acidic and cysteine rich)
- IER3 (immediate early response 3)
- TPM4 (tropomyosin 4)
- ATP13A3 (ATPase 13A3)
- HSPA5 (heat shock protein family A (Hsp70) member 5)
- DPYD (dihydropyrimidine dehydrogenase)
- CXCL8 (C-X-C motif chemokine ligand 8)
- LOX (lysyl oxidase)
- UBR5 (ubiquitin protein ligase E3 component n-recognin 5)
- PTMA (prothymosin alpha)
- USP3 (ubiquitin specific peptidase 3)
- HSP90B1 (heat shock protein 90 beta family member 1)
- QKI (QKI, KH domain containing RNA binding)
- WSB1 (WD repeat and SOCS box containing 1)
- FBN1 (fibrillin 1)
- GOLGA4 (golgin A4)
- NPEPPS (aminopeptidase puromycin sensitive)
- HILPDA (hypoxia inducible lipid droplet associated)
- COPB2 (coat protein complex I subunit beta 2)
- ZNF292 (zinc finger protein 292)
- YWHAZ (tyrosine 3-monooxygenase/tryptophan 5-monooxygenase activation protein zeta)
- ERO1A (endoplasmic reticulum oxidoreductase 1 alpha)
- ADAMTS6 (ADAM metallopeptidase with thrombospondin type 1 motif 6)
- GNAS (GNAS complex locus)
- SQLE (squalene epoxidase)
- ABCA1 (ATP binding cassette subfamily A member 1)
- RLF (RLF zinc finger)
- SEMA5A (semaphorin 5A)
- ADM (adrenomedullin)
- SLC39A14 (solute carrier family 39 member 14)
- RAD21 (RAD21 cohesin complex component)
- PGK1 (phosphoglycerate kinase 1)
- SLC16A1 (solute carrier family 16 member 1)
- AFF4 (ALF transcription elongation factor 4)
- FBXO32 (F-box protein 32)
- CALM1 (calmodulin 1)
- SLC25A36 (solute carrier family 25 member 36)
- TRAM1 (translocation associated membrane protein 1)
- TPM2 (tropomyosin 2)
- KMT2C (lysine methyltransferase 2C)
- MARCHF6 (membrane associated ring-CH-type finger 6)
- PTP4A2 (protein tyrosine phosphatase 4A2)
- ZFAND3 (zinc finger AN1-type containing 3)
- CSDE1 (cold shock domain containing E1)
- ABI3BP (ABI family member 3 binding protein)
- JARID2 (jumonji and AT-rich interaction domain containing 2)
- MATR3 (matrin 3)
- PSD3 (pleckstrin and Sec7 domain containing 3)
- CAVIN1 (caveolae associated protein 1)
- ACSL3 (acyl-CoA synthetase long chain family member 3)
- F3 (coagulation factor III, tissue factor)
- PRRC1 (proline rich coiled-coil 1)
- HMGA1 (high mobility group AT-hook 1)
- ITPR2 (inositol 1,4,5-trisphosphate receptor type 2)
- KDM3A (lysine demethylase 3A)
- DSTN (destrin, actin depolymerizing factor)
- VCAN (versican)
- RAB6A (RAB6A, member RAS oncogene family)
- HYCC1 (hyccin PI4KA lipid kinase complex subunit 1)
- DLG1 (discs large MAGUK scaffold protein 1)
- ZEB1 (zinc finger E-box binding homeobox 1)
- NAMPT (nicotinamide phosphoribosyltransferase)
- SCD (stearoyl-CoA desaturase)
- LOXL2 (lysyl oxidase like 2)
- KCTD9 (potassium channel tetramerization domain containing 9)
- HSPA9 (heat shock protein family A (Hsp70) member 9)
- BNC2 (basonuclin zinc finger protein 2)
- EPS8 (EGFR pathway substrate 8, signaling adaptor)
- YWHAQ (tyrosine 3-monooxygenase/tryptophan 5-monooxygenase activation protein theta)
- TOP2A (DNA topoisomerase II alpha)
- THY1 (Thy-1 cell surface antigen)
- CD109 (CD109 molecule)
- P4HA1 (prolyl 4-hydroxylase subunit alpha 1)
- RBM39 (RNA binding motif protein 39)
- S100A6 (S100 calcium binding protein A6)
- HMGCS1 (3-hydroxy-3-methylglutaryl-CoA synthase 1)
- OXR1 (oxidation resistance 1)
- SPAG9 (sperm associated antigen 9)
- PRR16 (proline rich 16)
- TMEM165 (transmembrane protein 165)
- REV3L (REV3 like, DNA directed polymerase zeta catalytic subunit)
- ABI1 (abl interactor 1)
- PABPC1 (poly(A) binding protein cytoplasmic 1)
- SUPT3H (SPT3 homolog, SAGA and STAGA complex component)
- SEC63 (SEC63 protein translocation regulator)
- FAM162A (family with sequence similarity 162 member A)
- RNF145 (ring finger protein 145)
- LAMB3 (laminin subunit beta 3)
- MYO1B (myosin IB)
- KHDRBS1 (KH RNA binding domain containing, signal transduction associated 1)
- KPNB1 (karyopherin subunit beta 1)
- FGFR1 (fibroblast growth factor receptor 1)
- HDLBP (high density lipoprotein binding protein)
- AFAP1 (actin filament associated protein 1)
- DDX17 (DEAD-box helicase 17)

Gene set: Lonafarnib_HS-578T
Lonafarnib perturbation in HS-578T cell line (Tahoe Therapeutics)
